# Intermittent Delays Sensitizing Rechallenge GSE117123 6

Organism: Homo sapiens
Source: Enrichr library RNAseq Automatic GEO Signatures Human
Set type: genes differentially expressed between conditions of a GEO RNA-seq study

Up-regulated or higher (250):
GPNMB, STAT2, BRAF, TFAP2A, ATP7A, MATN2, SH3PXD2A, SV2B, PDE4DIP, VPS39, NIBAN1, SLC6A8, TYRP1, IP6K2, SLC7A5, TGFBR2, SAMD9L, ANK3, PNRC1, ACO2, DUSP22, CCNG2, CDH7, TNS1, PMEL,
PTPRM, CITED1, H2AC6, SLC7A8, PCDHB10, ZNF419, LNP1, NR5A2, LPIN1, EFNB2, CNPPD1, ST6GALNAC2, SESN3, ADHFE1, MBP, MICAL1, PRAME, RIMS3, RUNX1, MRPL44, BCL2L11, ABHD4, ANXA2, PPARGC1A, ZNF713,
ACAD10, EPM2A, BTG2, TMEM86A, MRAS, CLTCL1, ITIH5, RARB, TUBA1A, BBS1, ALDH3B1, STK32A, GTF2IRD2, ZFYVE1, TSPAN10, CABLES1, LDB1, PKD1L2, NAALAD2, ADD3, GALNT3, H2BC21, P2RX7, DDIT4, HPGD,
SLFN5, MTRNR2L11, QPRT, TRPM1, CERS4, TTC14, APOD, MTRNR2L12, RAB38, SLC24A1, ARMC9, NATD1, ABAT, ZEB2, ZNF117, CTSF, MYO1D, C21orf91, SLC25A23, CALCOCO1, PPM1H, TP53INP1, STXBP1, SNN, PLN,
KLHL24, KANK2, SIDT2, C12orf76, ACSF2, TRAK2, PER3, GDPD5, WARS1, ETS1, BHLHE41, MEIS1, ZNF3, EPAS1, RNF150, RUFY3, MLPH, MXI1, ADAMTS15, NUPR1, HHAT, MARCKS, KCNE4, AHCYL2, KDM4A,
EFHD1, PAX3, SEMA3C, LMTK1, MLANA, FTH1, CRACD, ZNF629, SGK1, MTHFR, GLMP, DCT, TTLL3, ARHGEF3, SOX4, FZD3, TP53INP2, FAM53B, PHGDH, RGS5, IRF4, C14orf132, C1orf198, CDK15, MAF,
BMF, COL24A1, ACACB, LSAMP, GTF2IRD2B, DIPK1C, CH17-472G23.4, YPEL5, MTRNR2L1, DMD, SLC2A13, CLK1, BMP1, SNAI2, BEST1, PCDHB14, KLF13, SULT1C2, TOM1, MITF, RASGRP3, CTSA, TYR, DMXL2, TSPYL2,
PIK3R3, PPP2R2B, ABCB5, RSRP1, LGI3, EPS8, NABP1, SLC11A2, FSTL1, PBXIP1, ATOSA, CYP2U1, WBP1, MACIR, KALRN, COL11A2, PPP1R12B, MAPK10, A2M, TIMP2, FABP3, MET, TAX1BP3, OSBPL1A, RHOBTB1,
TRIM69, CDC42EP4, ALDH6A1, SOCS6, ESRP1, CCL28, SFTPC, EXOC6B, SGCD, LAMA2, NAT16, BNC2, VEPH1, ITGAX, FGD6, LRRC39, ZFAND5, GPAT4, ID2, KCNJ13, NDRG2, CHRNB2, ZFP90, ARMCX1, SMPD1,
STON1, ARHGEF35, PTEN, PPP1R21, SAT1, MTRNR2L6, GPR85, PLXNB1, TRIM63, TSPYL1, PHACTR1, PLP1, RAB27A, TXNIP, SHC4, RNF122, ABCA9, DECR1, SEMA6A, NREP, ATG14, VANGL2, EDNRB, MXD4, MCC

Down-regulated or lower (250):
TYMS, PRC1, ADCY3, DHFR, KIF18B, KPNA2, KNTC1, GTSE1, CCNB2, MIMS1, DUSP6, CHST11, EBF3, TICRR, DLX1, BIRC5, MAP3K1, RNF145, RRM2, TNFRSF12A, AGMO, EPHA2, KIF23, NUF2, TCF19,
UCN2, NT5E, PFKFB4, POLE, ADAMTS1, DNMT1, ARHGAP11A, FOSL1, LRP2, TPX2, HJURP, FANCA, UHRF1, TNC, EGR1, TIMELESS, CKAP2L, MCM2, WDR76, MAG, MYC, IQGAP3, HMGB2, LDHA, SNTB1,
PHF19, RNF157, UBASH3B, CDCA7, TUBA8, IER3, RND3, SLC20A1, TFAP2C, CDCA8, FEN1, PRR11, AURKB, SMTN, LIF, BMP8B, BUB1, FOXM1, PTPA, RFC2, SPRY2, LDLR, STIL, FOS, ACTN1,
CD74, ZDHHC20, FABP7, JPT2, SPRY1, PRRX1, LMNB1, APOBEC3B, LEF1, AURKA, ECT2, NFATC2, KIFC1, ANLN, PCLAF, TLE4, LOXL4, LPL, KIF2C, TUBA1C, LRP8, TK1, CLSPN, CCN1, CENPF,
F2R, CCN2, CIT, CDC45, ITGB5, SPAG5, FZD7, SAPCD2, CDCA2, WDR62, MCM6, UBE2C, ITGA3, ZWINT, ATAD2, CHAF1A, PTTG1, TBC1D4, CDCA5, MYBL2, BRCA1, EXO1, AMD1, TACC3, PBK,
DUSP4, NSD2, LIG1, GLDC, SMC4, HEY1, AFAP1, MAD2L1, NCAM1, CDC42EP3, SLC5A4, ICAM1, LITAF, CDC20, PDE3B, BUB1B, IGFBP3, SDC3, ETV4, MCAM, POLA2, TMPO, CHEK1, NCAPD3, KRT18,
DTL, INPP5F, SLC43A3, NCAPH, TRAF3IP2, LMNB2, ZNF367, TOX2, SHCBP1, FANCD2, RCC1, CCNB1, FLRT3, CEP55, MMP1, ASF1B, HES1, PLAT, TIMP3, STEAP3, ETV5, STK10, ITGB3, LPXN, CEMIP,
ESPL1, PHLDA2, MCM3, NCAPG, MELK, GINS4, ZCCHC24, COL15A1, KIF24, PRNP, CDC6, NDRG1, EGR3, HMGA2, NUSAP1, MKI67, CSPG4, SPRY4, GJB1, LRATD2, SYNM, INCENP, NR4A2, TUBA1B, FANCI,
RRM1, ZC3H13, CKS2, SH2B3, XYLT1, CD200, LOXL2, CACNA2D4, GNG12, HK2, MCM7, MGLL, CTHRC1, KIF11, RANBP1, MCM4, MCM5, CCND1, CHL1, SLC5A6, CD22, NDC1, STRA6, PCNA, SACK1D,
ALDH1A3, TGFA, KIF14, ABHD2, KIF22, PSRC1, SHMT1, DIAPH3, CCNA2, SLC2A3, BIN3, RFC3, TOP2A, HLA-DRA, TSPAN14, ETV1, NCAPG2, ANKS1A, COTL1, PLK1, FAM20C, SGO2, TNFRSF19, CCNF, DEPDC1

Study: GSE117123
